Organism: Mus musculus
Source: Enrichr library RNAseq Automatic GEO Signatures Mouse
Set type: genes differentially expressed between conditions of a GEO RNA-seq study

Up-regulated or higher (250):
4930518I15Rik, Abcc8, Abcg4, Abhd2, Abl2, Ablim1, Ablim2, Abtb2, Acer2, Acox1, Adamts15, Adat1, Adgra2, Adh7, Adipor2, Adrb2, Aff1, Akap13, Anapc2, Angptl2, Apeh, Apold1, Aqp1, Por, Arhgap21,
Arhgef40, Arl4d, Atf4, Atosa, Atp1a2, Atp2b4, Brd2, Brinp2, Btnl9, C2cd3, C730034F03Rik, Camta2, Ccnl2, Cdc25b, Cdca7, Cdk11b, Chd8, Chdh, Chkb, Chst15, Cpt1a, Cry2, Cryl1, Cux2, Cyp2d22,
Dab2ip, Dlst, Dmxl2, Dnmt3b, Dock9, Dusp18, Dusp9, Echdc2, Eef2, Efhd1, Enc1, Ep300, Ephb6, Etl4, Etv3, Fam168a, Fam78b, Farsa, Fbxo10, Fhip1a, Fkbp5, Foxj2, Fry, Fto, Gabre,
Galnt18, Gba2, Gbf1, Gm10052, Gm10171, Gm10277, Gm12435, Gm12918, Gm15725, Gm17040, GM17571, Gm21092, Gm21451, Gm21992, Gm28042, Gm42715, Gm9443, Gmeb2, Gpx5, Gria2, Gspt2, Hcar1, Hectd1, Herc2, Hif3a,
Iba57, Idua, Ift122, Igf2, Ighd, Il11ra2, Il4ra, Ip6k1, Irs1, Itga5, Katnip, Kpna6, Lamb2, Lgals12, Lipe, Lonrf1, Lrp1, Lrrc32, Lsm11, Luc7l, Map2k7, Map3k15, Mast4, Mau2, Mcam,
Mcf2l, Mcm3, Med17, Mertk, Metap1d, Mical2, Mid2, Morn1, Mterf4, Mybbp1a, Mycl, Myh9, Myo18a, Net1, Noct, Npr1, Nrde2, Nucleolin, Numa1, Or5m3b, Osbpl11, Osbpl7, Oxtr, Papln, Pcdhga4,
Pcf11, Pck1, Pdzd2, Pdzrn3, Per2, Pgghg, Pi4ka, Pik3r5, Pkp4, Plagl1, Plagl2, Plxdc2, Pnpla6, Ppan, Ppp1r10, Ppp1r12b, Ppp1r15b, Prpf38b, Prpf8, Ptges3-ps, Pum1, Pus7, Rab15, Rab3gap1, Rab9b,
Ranbp10, Rapgef3, Rbm19, Rccd1, Rimbp2, Rnf185, Rprml, S1pr1, Sctr, Sdccag8, Sec16b, Sec24b, Sec31a, Serpine1, Sgk1, Slc18a2, Slc19a2, Slc20a2, Slc35e4, Slc38a5, Slco2a1, Smg9, Snrk, Snrnp70, Sox6,
Spon1, Spry4, Srms, Srpk3, Stab1, Stab2, Stk36, Strip1, Stx16, Stx1b, Sufu, Sv2a, Tead1, Tef, Thbs3, Thsd7a, Tmem216, Tmem254, Tns2, Tob2, Treml2, Trmt1, Tut1, Ubr4, Ucp2,
Unk, Usp19, Usp36, Vamp2, Vsig2, Wdr5, Wwox, Wwtr1, Xpnpep2, Zbed6, Zbtb16, Zbtb5, Zfp1002, Zfp420, Zfp46, Zfp553, Zfp607a, Zfp689, Zfp69, Zfp740, Zfp933, Zkscan3, Znrf2, Zscan21, Zswim9

Down-regulated or lower (250):
Ctsw Gm12250 Vcam1 Gpx4 Mpc1 Cox4i1 Rnasek H2-DMa Trappc6a Ifit3 BC023105 Psma2 Acyp2 Cdkn2c Bola3 Prf1 Apol10b Tm2d1 Csprs Ndufb3 Gm21596 Spcs1 Serpina3g H2-D1 Ly6e
Trdc Cfl1 Ifit3b Gvin2 Ly6a Coa3 Snrnp25 Mrps28 Ftl1 Ndufs5 Slamf7 Pla2g4a Lpar6 Pycard S100a10 Gbp10 Rps4l Gvin-ps4 Rpl18a Edf1 Trim30a Cd274 Ccl5 Icam2 Cuta
Ifi47 Gbp9 Tlr13 Cisd3 Rps5 Gng11 Higd2a Bmyc Irf8 Mrpl42 Gvin1 Rpl13 Commd1 Slamf8 Klrk1 Tonsl Tmem147 C1qa Xaf1 Bst2 Ndufa8 Mrpl27 Gbp3 Ubd H2-Aa
Tomm6 Phf11d Irgm1 Irf1 Nme2 Cep43 Jaml Gbp7 Ppp1r14b Rps19 Tmem160 Ms4a7 Rarres2 H2-T22 Ly6c2 Tmem126a Serpina3f Irf9 Rps9 Gzmb Ube2l6 Hbb-bs Isg15 Cisd1 Hikeshi
Pfn1 Psmb10 Batf2 H2-M3 Iigp1c Id2 Aif1 Myl6 Myl12a Lsm4 H2-Ab1 Plxnb3 Gbp4 Ifi44 Oasl2 Idnk Stat1 Ppia H2-DMb1 Rtp4 Psmb8 Ccl8 Tgtp2 Pno1 Il18bp
Psme2 Trdv4 Tmsb4x Igfbp6 Snrnp27 Naxe Rabac1 Cyb5a Zbp1 Mrps11 Tap1 Sp110 Prdx5 Ost4 Dynlrb1 Spidr Smim30 Tbcb Ssna1 H2-K1 Gbp2 Mpc2 Atp5pf Atp6v0e Fcgr4
C3ar1 Cxcl10 Sec61b Atp6-ps Ccr2 Tlr2 Parp14 Psmb2 Fcer1g Blvrb Cxcl9 Dnajc15 Atp5po Fis1 Cyba Fcgr1 Mrpl21 Hba-a1 Cx3cr1 Irs3 Ifitm2 Gbp5 Gm10123 Cebpzos Orm1
Gbp2b Slfn5 Dnase1l3 Ido1 Hba-a2 Aoah Vkorc1 Atp6v1f Igtp Dad1 H2bc4 Itgb7 Fgl2 Ifitm3 Slamf9 Iigp1 Gbp6 Fdx2 H2-T23 Myl12b Dynlt1b Cd48 Lamtor5 B2m Fyb1
Immp2l Btg3 Ly86 Psmb9 Ift43 Klrg1 Cxcr6 Psmd9 Snrpd3 Mrpl54 Tomm5 Ndufa12 Socs1 Fabp4 Lilra5 Wars1 Nedd8 H2-Eb1 Mrps12 Irf7 Cstb Ms4a4b Tap2 Tnfsf10 Gemin7
Cd74 Gzma Tgtp1 Rbp4 Selenow Rex1bd Pigyl Psme1 Timm13 H2-Q6 Rpl15 Gm12185 Nkg7 Samd9l Lgals1 Irgm2 Ifit1 Krt19 Gadd45gip1 Ifit2 H2-Q7 Map1lc3a Ccdc85b Ubash3b C1qb

Gene list: Mtorc2 Akt Mycobacterium Tuberculosis GSE106611 1
Study: GSE106611
